Gene list: FZD6 knockdown 96h HCC515
Species: Homo sapiens
Database: Enrichr library L1000 Kinase and GPCR Perturbations
Set type: genes differentially expressed after knockdown, knockout, mutation or overexpression of the named gene
Resource: https://clue.io/

Up-regulated or higher (300):
CALD1, ATF5, FLII, APC2, ZMYM3, ZMYM4, LIPC, PCSK6, PPARA, PCDHA3, DOCK5, ATP2A2, ZNF467, SCARB1, GPR4, MARK4, FRY, PRKAB2, LRRC3, STX3, EIF3M, HSD11B1, TRMT1L, SPHK2, HRH2,
IMPA1, HMGCS1, MIA2, TMEM97, THG1L, PTEN, FHIT, DDX4, FBXL12, IZUMO4, CTBP2, FKBP4, SOAT1, PEX26, SLC25A17, SH3GL2, CDC7, CCT8, ZNF124, GABRA5, GRIK1, MAGEL2, FOXD3, PTENP1, ENTREP3,
AARS1, SHCBP1L, LAMC3, CARF, COPS2, ZNF768, PWP1, LRRC42, HHIPL2, LOC441204, CYP2B6, RGS14, PRDX6, AFAP1, NDST1, GPRIN2, PLAG1, ANXA11, AGXT, PAX2, CROCC, ZSCAN16, TMEM183A, LRRC36, SPATA1,
XKR8, ECHDC3, EIF2S2, ESRP2, HEATR6, SMCHD1, BCO1, STK25, RGS10, NIPSNAP1, DESI1, TAF4, GPC1, IBTK, TTPA, BICRA, ZNF221, KIAA0087, IDI1, NHP2, CCNB1, ZYX, GABRG3, IFIT2, EPYC,
UTF1, FASTKD4, CEP164, PKN2, CIITA, TNFAIP1, AAMP, IDH1, GORASP2, HSPB1, NTRK3, SMAD4, ACAD10, SLC33A1, MEX3D, IDI2-AS1, HLA-DRB4, DCAF8, MYCL, CBLB, PSME2, TSGA10, TBR1, FGL1, POLDIP2,
CSRP2, ZNF391, ZNF205-AS1, TMSB10, GDPD5, ASPM, SLC25A16, GAPDHS, ELP6, MAEA, TKT, H1-1, MRPS18B, RANBP17, KANK3, PCDHGA8, EIF1, CNNM1, MAP3K6, FAM193A, ATXN3, DESI2, GNB5, MAMLD1, PRM1,
MGAT4A, MAPK4, EPPIN, RGS12, PRPF38B, TBCA, CEP152, ACSL4, ZSCAN31, DCT, IL12RB1, E2F5, LIMS2, MED9, HES2, PODXL, SARDH, FAM174B, SSH3, F9, CD101, NKX2-5, WASHC4, CCDC92, GTF3C5,
KCNK15, DUSP8, MECP2, ALDH6A1, PAWR, ELAC1, NEU2, IFT38, FSCN2, UBE2K, HOMER2, FDPS, SLC7A7, INTS11, MVP, COL4A4, ZNF609, ANKMY1, IRGQ, CAPZB, PARP6, TRPC4, MMP17, COL8A1, ABCB11,
FAT4, LARP4, ATP11A, NOX1, RNF44, UBQLN4, DCAF6, ADGRV1, LPAL2, ACSBG1, POLR2J4, TGFB3, LRFN3, AGFG1, CDK2AP2, WASF2, GAMT, ERBB4, CASP5, SOD2, HPS6, PKD1P1, VENTX, GPRASP3, ACTB,
TMEM156, RAPSN, PNPLA3, PRRC2A, SPIDR, MLLT10, GREB1, CILK1, CMKLR2, NR2F6, UBAP2L, TLR4, LOC100506162, NUDCD3, EPB41L5, ATF6B, FLCN, NCOR1, HSD17B7, MAGI2, RPGRIP1, MPDZ, GPR39, GID4, PI15,
SLC9A3, ABHD18, FN3K, INSIG1, EPHX2, TUG1, SLC35G2, CBY1, PPP2R2B, PAK5, NOP14-AS1, ZNF696, SEMA4G, HOXD3, MYL12A, TAC3, KIAA1661, ACHE, ZKSCAN1, MEAK7, SH2D1A, PTCD2, HERC6, FSHB, OSBPL9,
PIP5K1C, TBC1D30, ABO, PRKRA, CSDC2, PUDP, FASTKD2, TNNI3K, NOTCH1, ROCK1, GRIA3, TEX14, IDUA, ZNF277, ZSCAN2, POMC, LBX1, CLCN2, DNM1, BOLA1, TCIRG1, NXPE4, SBSPON, NXF3, POLL

Down-regulated or lower (300):
TUB ESF1 CUL4B WDR77 ZNF208 MYT1 PLLP GAPDH EPN2 RAB38 FGF1 SF3B3 CASR IRGC RGS6 ZNF212 ACADSB SMAGP KCNA6 H3-4 ABCD4 LGALS13 UBN1 NEUROD6 ARHGAP26
NAP1L4 AKR1A1 LRRC8E HTR3B HCG26 SLC15A1 ACTL6B LY6G6E ARHGEF1 TUFT1 SAP30 MRPS34 ZNF484 DRD4 STARD13 KCNC3 NEUROD4 PKIA TNR C3orf36 SIGLEC6 INPP5B TFDP3 SH3BGRL3 IL16
MYO10 CA12 LZTS1 NCR2 MIA3 HPF1 AP1B1 EEF1A1 KIR2DL1 IKBKE CD44 FUS GRTP1 CLN6 RPS15 TOMM40 TAOK3 ZFR2 KRT37 PGS1 ZNF365 DDX23 SH3BP1 PRPF18 GSN-AS1
PLPPR2 KDM4C RECQL4 ITK RPS12 CKMT2 SLC5A4 BTG3 CCL25 SDC1 CCNO ATG12 ASCL3 PPM1G CD63 SPATA2 FOXN3-AS2 DICER1 MED27 LINC00574 TSC22D4 MARK2 MYG1 BEGAIN MYH2
CHRD PIM2 GML SKP1 THTPA ARL3 OR12D2 ST8SIA5 SMUG1 PPP1R12B JMJD7 IKBKG E2F6 GLMN SMOX GPR173 PYGM EIF2B3 SIRT2 MIPEP CRYGB GABPB1 ZNF385D IL21R MYBBP1A
ALK CNTNAP1 CLN8 HOXC13 IPPK PSMD13 RSU1 ETV3 IL21 CSF2 USP19 GIPR WFDC8 TTI2 RPL41 RPL37 GJA8 DOLPP1 MYH9 SMARCA2 PRPS1 STXBP2 RBCK1 KATNB1 OR2H1
RPS18 RPS4X OR5I1 ASIC3 ZNF629 LOC730227 POP1 GTF2A2 FRK FNBP4 IK MASP2 MTNR1B KCNAB3 RASSF1 CDCA8 PPARD EIF5A2 CRYGC PLEKHA8P1 RPL3L EPM2A EXT2 FAM110D TEDC2
SF3B2 ARAF RPS23 GPATCH3 RNF113A CIB2 ABCB1 CRCP NFYA LOC100129250 PPP6R3 RESF1 NOL8 THYN1 KCNK7 ZNF8 MOK USP11 B3GAT1 B3GNT3 UXT TNNI1 BBLN OR7A5 HTR1D
RPL23A ATAD2B RPS10 ZNF324 HAUS5 HTR1F APOL5 PI4KB ABHD6 CSRP3 MPP2 LPCAT3 RSRC2 SREK1 LOC100131825 BTRC ABITRAM MRTFB AURKC TWF1 MANBA LIMA1 EXTL3 GDNF ZMIZ1
PAGR1 NFRKB TESK2 RPL32 BATF P2RX2 ZNF460 SBF1 SPP1 DCAF1 ROBO3 CRYGA HIF1AN SEC61B KCNG1 NDUFA2 GATA3 CBX2 STX1A LOC440792 PIGT POPDC3 OR7E19P RAB8B PRICKLE3
MPIG6B SCRG1 TBC1D10B MLL4 RPL7A DHX29 DNAJC8 SNRNP40 TMCO1 JAK3 BMP8B ST8SIA4 TRMO FLJ20712 CARD10 CEP250 ZBP1 PCDHGA3 SRF JAK1 AOC2 RPS19 ZNF343 TBC1D2B GNAZ
RPLP0 NCDN PSMD2 TEX13B PSMD14 TCL6 CTC1 DDX49 KRT75 CAPN2 MYL3 CNOT1 LOC100507009 IFNA21 CCNP WIPF1 NDST2 IDS ASF1A C1orf216 SLIT3 INPP1 KXD1 RABL6 BNIP1
